Gene list: estradiol_mouse_uterus_GSE23072_ligand:76
Species: Mus musculus
Database: Enrichr library Ligand Perturbations from GEO
Study: GSE23072
Set type: genes differentially expressed after treatment with a ligand
Resource: http://www.ncbi.nlm.nih.gov/geo/

Up-regulated or higher (358):
Erg28, Pgcka1, Fmc1, Rab5if, Pclaf, 3000002C10Rik, Acta2, Actc1, Actg1, Actg2, Actr3, Akr1a1, Aldh1a2, Aldoa, Alpl, Alyref, Anp32b, Anpep, Anxa1, Anxa2, Ap1s1, Arpc1b, Atp1a1, Atp5f1a, Atp5f1b,
Atp5f1c, Atp5f1e, Atp5mc1, Atp5mc3, Atp5me, Atp5mf, Atp5mk, Atp5pd, Atp5pf, Atp5po, Aurkaip1, AY036118, Banf1, Bcat1, Bcl2l15, Birc5, Bspry, Bst2, C1qbp, C3, Cacybp, Calm2, Cbr2, Ccdc12, Ccnb2,
Cct2, Cct5, Cct7, Cct8, Cd24a, Cd34, Cdc20, Cdc37, Ceacam2, Cfb, Chchd1, Chchd2, Cisd1, Ckap4, Ckmt1, Cks1b, Cks2, Clca1, Cldn7, Clic1, Clu, Cnn1, Coa3, Col1a1, Col1a2,
Col3a1, Col6a1, Col6a4, Cox14, Cox5a, Cox5b, Cox6a1, Cox6c, Cox7a2, Cox7b, Cox8a, Coxfa4, Creld2, Crip1, Cs, Ctsb, Ctsh, Cyc1, Cycs, Mydgf, Dbi, Dctpp1, Ddit4, Ddost, Ddx39a,
Dhcr24, Dio2, Dynll1, Dynlt1b, Ebp, Eef1g, Ehd1, Eif3l, Eif5a, Elob, Erh, Erp29, Etfb, Ezr, Fam171a2, Fbl, Fdps, Fkbp9, Fxyd4, G6pdx, Gale, Galnt12, Gmnn, Gng5, Golm1,
Gpx1, Grb7, Gsto1, Gtf2f1, H2ac1, H2ac20, H2aj, H2ax, H2az1, H3f3a, Hddc2, Hint1, H2ac10, Hmga1, Hmgb1-rs17, Hmgb2, Hmgn1, Hmgn2, Hnrnpa3, Hnrnpab, Hnrnpf, Hsp90aa1, Hsp90ab1, Hsp90b1, Hspa5,
Hspa8, Hspd1, Hspe1, Htra1, Idi1, Ifi27l2a, Ifitm3, Incenp, Klf4, Krt19, Krt7, Krt8, Ldha, Ldlr, Lgals1, Lgals3bp, Lmna, Lsm4, Lsr, Ltf, Lum, Ly6c2, Mal2, Mcm3, Mcm6,
Mdh2, Mif, Morf4l2, Mrpl12, Mrpl14, Mrpl20, Mrpl28, Mrps16, Mrps28, Msmo1, Msrb1, Muc20, Myl6, Myl9, Mylk, Naa38, Ndufa1, Ndufa13, Ndufa5, Ndufa8, Ndufa9, Ndufb11, Ndufb2, Ndufb6, Ndufb7,
Ndufb8, Ndufb9, Ndufc2, Ndufs6, Nenf, Ngfr, Nhp2, Nme2, Ca2, Nucleolin, Oaz1, Odc1, P4hb, Padi1, Paox, Park7, Pcbp1, Pcna, Pcolce, Pcp4, Pdap1, Pdia3, Pdia6, Pepd, Perp,
Pgam1, Pgk1, Phb2, Gpi1, Plac8, Plet1, Plp2, Pmvk, Polr2l, Pomp, Ppa1, Ppib, Ppil1, Ppp1ca, Ppp1r14b, Prdx2, Prmt1, Prxl2a, Psma1, Psma2, Psma5, Psma6, Psma7, Psmb10, Psmb3,
Psmb4, Psmb5, Psmb6, Psmd3, Ptgr1, Pycard, Pycr2, Ramp3, Ran, Ranbp1, Rasl2-9, Rbbp7, Rbm14, Rbm3, Rcc2, Rcn3, Rnaseh2c, Rnaset2b, Rnf128, Rnpep, Romo1, Rpl15, Rpl22l1, Rpl35, Rpl36al,
Rpl39, Rpl41, Rpl7a, Rplp0, Rpn1, Rpn2, Rps2, Rps26, Rps27l, Rpsa, Rtp4, S100a10, S100a6, Sdhb, Sdhd, Sec61a1, Sec61b, Sec61g, Selenof, Selenow, Sem1, Serf2, Serpina1d, Serpinh1, Sfpq,
Sh3bgrl3, Slc1a5, Slc25a4, Slc25a5, Slc39a4, Slc39a7, Smdt1, Snrpf, Sod2, Sparc, Sprr2f, Sqle, Ssr4, Stmn1, Suclg1, Surf4, Swi5, Tagln, Tagln2, Taldo1, Tceal9, Thyn1, Timm13, Tmed10, Tmed3,
Tmed9, Tmprss4, Tmsb4x, Tnni2, Tpi1, Tpm2, Tpm4, Tspan1, Tspan31, Tuba1c, Tubb5, Tubb2a, Tufm, Txn1, Txndc17, Txnrd1, Ube2s, Ubl4a, Uqcc2, Uqcr10, Uqcr11, Uqcrb, Uqcrc1, Uqcrc2, Uqcrq,
Urah, Vdac1, Vdac3, Vim, Vkorc1, Wdr1, Wfdc2, Ybx1

Down-regulated or lower (242):
Chaserr, 2310010J17Rik, Smim48, Abhd4, Acbd4, Akap12, Aldh6a1, Anapc5, Apoe, Aqp1, Arhgef25, Atf5, Bcl2, Bdh2, Btg1, C1ra, C1s1, Cavin2, Cbx7, Ccdc80, Ccdc85b, CCL21C, Ccn2, Cd83, Cdkn1c,
Cfd, Cfh, Chchd10, Cirbp, Clasrp, Cldn10, Cldn5, Cox7a2l, Cpe, Crybg3, Csf2ra, Csnk1e, Cst3, Ctdsp1, Ctsl, Cxcl12, Cxcl14, Cys1, D10Bwg1070e, Dbp, Dcn, Ddx17, Ddx5, Dusp26, Echdc2,
Eef1a1, Eeig2, Efemp1, Eif3h, Eif4a2, Esr1, F3, Fabp4, Fam111a, Fam168b, Fam193b, Fau, Fbln1, Fbxo32, Fermt2, Fhl1, Fth1, Fxyd6, Fzd1, Gabarapl1, Galnt15, Gas5, Gata2, Gdpd3, Gm13777,
Gm6607, Gpsm1, Gsn, Gstm1, Gstm3, Gstp1, H1f2, H2az2, H3f3b, Haus4, Hdac5, H3c14, Hnrnph1, Hoxa11, Htra3, Ifitm1, Igf2r, Igfbp3, Igfbp6, Il6st, Inmt, Irf2bp2, Itgb5, Itm2b, Jchain,
Kcnj8, Kctd15, Laptm4a, Lars2, Ldhb, Lims2, Lmod1, Lrig3, Lrrc17, Ltbp4, Lyz2, Lzts2, Malat1, Mamdc2, Map1lc3b, Mapk8ip3, Matn2, Meis2, Mfge8, Mgp, Mgrn1, Mmp11, Mmp14, mt-Co2, mt-Nd4l,
Mt2, MARC2, Nbl1, Ndrg1, Ndrg2, Neat1, Nisch, Numa1, Osbpl5, Pacsin3, Pagr1a, Palld, Pamr1, Pbxip1, Pcmtd1, Pdgfra, Pdgfrb, Pdxk, Pdzrn3, Penk, Pgm5, Pigt, Pink1, Plekho1, Plekhs1,
Plpp3, Plxdc2, Pnrc1, Polr3gl, Ppp1cb, Ppp3ca, Prelp, Prnp, Ptprz1, Pttg1, Pura, Rabac1, Rarres2, Rbm5, Rdm1, Rgma, Rgs2, Rin2, Rpl12, Rpl13, Rpl13a, Rpl17, Rpl18a, Rpl19, Rpl22,
Rpl23, Rpl23a, Rpl26, Rpl34, Rpl37a, Rpl38, Rpl5, Rpl8, Rpl9, Rplp1, Rplp2, Rps12, Rps14, Rps15, Rps16, Rps20, Rps21, Rps23, Rps24, Rps27, Rps28, Rps29, Rps3, Rps4x, Rps5,
Rps7, Rspo1, Rsrp1, Selenbp1, Selenbp2, Selenop, Serinc1, Serinc3, Sfrp2, Slc4a7, Slc6a6, Snrnp70, Son, Sparcl1, Sqstm1, Srrm2, Strn3, Sun1, Sun2, Svil, Tbx3, Tcf4, Tgfbi, Thra, Thy1,
Timp2, Timp3, Tmem158, Tpt1, Trio, Txnip, Uba52, Ubb, Use1, Wt1, Xist, Zbtb20, Zbtb4, Zcchc7, Zfp36l1, Zfp503, Zyx
